Set: Futibatinib_NCI-H2347
Species: Homo sapiens
Database: Harmonizome dataset Tahoe Therapeutics Tahoe 100M Perturbation Atlas
Description: Futibatinib perturbation in NCI-H2347 cell line (Tahoe Therapeutics)
Set type: drug perturbation
Association: gene-drug perturbation associations by differential expression of gene following drug perturbation
Measurement: gene expression by RNA-seq

Increased expression (100):
HSP90AA1, FTH1, EXT1, LAMB3, HSP90B1, RBM25, SDC4, PTMA, RPL9, PRRC2C, HLA-A, RPS3, FTL, ELF3, LOC102724023, AREG, RPL37A, YBX3, G0S2, HNRNPH1, MT2A, ALCAM, HLA-B, WSB1, ENO2,
TAF1D, PABPN1, UQCRB, PLAUR, ABTB2, LMNA, SOX4, NUCKS1, RPS8, CELF1, BASP1, TNFAIP3, RPLP1, MDM2, VEGFA, EIF5B, ISG15, MKI67, PSME2, RUNX1, RPS19, KPNB1, UBE2K, RPL36AL, B2M,
H1-0, IER5, TBCA, IFI16, COX6C, RPS29, RPL36, RPL23, PSMA7, MDK, TMSB10, PPIG, AGRN, FAM193A, RPL17-C18orf32, ZBTB7A, KDELR1, GOLPH3, S100A11, HDGF, CALM1, EIF1, BAZ1A, MTDH, HSPG2,
BCL9L, MGST1, HELZ2, PKM, MARCKS, ATP2A2, PLEC, ASXL1, ACAP2, NFKBIA, SMAD3, BHLHE40, KDM6B, CDK13, RPL18, UPP1, PHLDA2, NFE2L2, FHIT, TOMM20, NAP1L1, RNF213, GPX4, TAF15, SMC4

Decreased expression (100):
FN1, GAPDH, POTEF, ACTG1, YWHAZ, TSC22D2, GRB10, IGFBP3, HSP90AB1, ITGA2, KRT7, ANXA2, LMO7, ASPH, ERO1A, LDHA, UBC, FNDC3B, ADAM9, MBOAT2, PTK2, EIF4G2, SQSTM1, ELL2, IQGAP1,
SEC31A, RACK1, NPEPPS, ENO1, RPLP0, TMSB4X, S100A6, MAL2, LIMCH1, CTSB, GBE1, CD2AP, RPL35A, TMEM123, LAMC2, RPS23, BZW1, EEF2, ITGB1, DSCAM, KRT18, DYRK1A, SAMD4A, TM4SF1, DSG2,
ZNF292, COPA, FXR1, YBX1, EZR, RPL8, HMGA1, UBA6, ARID4B, FHIP1A, CTNNA1, PGK1, TFG, ARF1, RPL27A, RPL4, KRT8, SERPINB1, IRF6, DHX15, ARRDC3, USP9X, RICTOR, UBR5, RHOA,
AHNAK, LPP, RPS24, CD55, BLZF1, EEF1A1, SEC23A, CDC50A, CTNNB1, DTNA, VIM, ABL2, FAM13A, DDX60, PJA2, MCL1, RPS25, USP3, SCD, CD109, RALGPS2, TPM3, STRN3, RBPJ, GPRC5A
